GATA4 ABLATION MOUSE GSE30314 CREEDSID GENE 838
Mus musculus, Enrichr library TF Perturbations Followed by Expression

Study: GSE30314
Set type: genes differentially expressed after knockdown, knockout, mutation or overexpression of the named gene
Resource: http://www.ncbi.nlm.nih.gov/geo/

Up-regulated or higher (253):
Abca5, Abcd2, Acadvl, Acat1, Acbd4, Ackr3, Acot2, Acsl1, Adhfe1, Alad, Alas2, Alg6, Alox5, Amacr, Amd1, Amph, Angpt1, Aph1a, Apold1, Arrdc2, Art3, Asb14, Aspn, B3gnt3, Bcl6b,
Bcl7c, Bpgm, C1qtnf3, Cacna1g, Cacna1h, Ccna2, Cd74, Cd9, Cdc14b, Chac1, Chchd1, Chchd6, Chek1, Cish, Cmss1, Cntn2, Colec11, Colgalt2, Cox6a2, Cpsf4, Cpt2, Crabp2, Crnde, Csf1, Ctse,
Cxcl10, Cxcl9, Cyp2e1, Cytl1, Dbp, Dcps, Ddit4, Ddx59, Dgat2, Dguok, Dhrs11, Dhrs7c, Dleu2, Dok5, Drc8, Drd2, Dusp1, Ech1, Echdc2, Eci1, Egln3, Ehhadh, Elovl7, Nbl1, Ephb1,
Ercc6l, Errfi1, Fam78a, Fam81a, Fbln2, Fbp2, Fgf16, Fibin, Fign, Fitm1, Fitm2, Gadd45gip1, Gbp3, Gbp5, Gfra2, Ggps1, Glrx, Gmpr, Gng10, Gpihbp1, Gpr137b, Gpr22, Gpr75, Gprc5a, Gypc,
Gzma, H19, H2ac15, H2ac21, H2ac4, H2bc9, H4c11, Haus8, Hcn1, Hdhd3, Hemk1, Hfe, Hk2, Hopx, Hpgd, Hrc, Ift70b, Igf2, Igfbp5, Igfbp6, Il15, Inmt, Irx3, Itgb6, Kcna1,
Kcna5, Kcnj2, Kcnj3, Kcnn3, Klhl38, Kpna2, Krt222, Ky, Lgi1, Lrrc14b, Lrrc28, Lrrc3b, Lrrn4cl, Lsm4, Ly86, Lyve1, Mest, Mfap5, Mgst3, Mir490, Mitf, Mlf1, Mme, Mmp15, Mri1,
Mrpl22, Mrps27, Mtfp1, Myl4, Mylk3, Mylk4, Ndrg4, Ndufb10, Nmrk2, Nnt, Nova1, Nr2f6, Nr4a1, Nrep, Oaf, Orc6, Osbpl1a, Pamr1, Pde1c, Pdp2, Pdzd2, Per1, Perm1, Pex11a, Phkg1,
Pkn1, Pla2g5, Plin5, Plxdc1, Pm20d1, Postn, Ppwd1, Prim1, Prnd, Prr11, Ptn, Pyurf, Rbl2, Rbmx, Rgcc, Rgs2, Rhob, Rhobtb3, Rnf125, Zfp36, Rpl3l, Rplp1, Rpp25, Scarna17, SCD5,
Scrn1, Selenbp1, Sh2d4a, Slbp, Slc16a12, Slc25a31, Slc25a33, Slc25a34, Slc2a12, Slc40a1, Slco5a1, Smco1, Smim3, Snca, Snora28, Snora61, Snord118, Snord14d, Snrpe, Socs2, Spon2, Sprr1a, Spry4, Stk17b, Ston2,
Sun3, Tbx5, Tcap, Tecr, Tfrc, Timcc, Tmem100, Tmem37, Tmprss13, Tnc, Tnfrsf10b, Tnxb, Tomm20l, Tppp3, Trpc3, Tsc22d3, Tspan13, Ttn, Tuba8, Ucp3, Usp2, Vsig2, Vtn, Wdfy1, Wdr83,
Wfdc1, Yipf7, Yjefn3

Down-regulated or lower (229):
Mir143, Lrg1, C3, Star, Mmp9, Muc15, Cers6, Prkcq, Psca, Ccn5, Cops8, Ada, Csrp1, Tgfb2, Prg4, Lgals3, Tubg2, Cytip, Ccl2, Ogdhl, Sfrp2, Slc38a4, Aldh1a2, Mmrn1, Vdr,
Adam9, Ankrd45, Coq9, Serpine1, Gnl3, Ptk2b, Myh7, Ankrd2, Ptprf, Fkbp10, Cemip, Fgfr2, Slc17a7, Plk2, Crct1, Ccl19, Cd300lb, Kcnj15, Thbs1, Cxcl14, Pdpn, Fzd6, Eya4, Snora16a, Rfxank,
Cideb, Hs6st2, Pla2g7, Cxcl5, Prkab2, Dysf, Rnpep, Sdc4, Cdh3, Ereg, B3galt2, Thyn1, Cfb, SNORA3A, Neb, Ctss, Npr3, Trex2, Thsd7a, Tmem260, Tiam1, Ocel1, Ccr2, Jchain, Cp,
Il1b, Dapp1, Pdk3, Calr3, Csf2rb, Otud6b, Grk3, Eps8l1, Cthrc1, Zbp1, Ptx3, Timp1, Rbp1, Ccl11, Myl9, Cx3cl1, Shisa4, Tgfbi, Zbtb16, St6galnac1, Fmod, Tpd52, Eppk1, Nt5e, Lfng,
Abi3bp, Edn1, Snapc1, Ccn1, Adamts16, Mcm6, Mpv17l2, Cyp7b1, Krt80, Rasl11b, Tssk3, Entpd4, Kif26b, Mtus2, Tprkb, Pak3, Hp, Frrs1, Cacna1s, Usp40, Vegfd, Ppp2r2c, Slc25a30, Cdsn, Ctsh,
Lamc2, Abra, Gabra3, Armc6, Gcnt4, Cpxm2, Loxl3, Trem1, Igkc, Osmr, Fgf7, Cep128, Sptlc2, Fcgr2b, Trnp1, Cela3a, Gsto1, Plac8, Slc22a4, Pxylp1, Atf3, LILRB1, Serinc2, Myot, Casp4,
Ddhd1, Cnn1, Ccdc174, Cnn2, SNORD103C, Rai14, Otub2, Myl1, Chl1, Cnksr1, Phlda3, SAA3P, Nxpe2, Dio2, Arg1, Nxpe4, Snora41, Pou4f3, Cysltr1, CSF2RBP1, Pcdh9, Alk, Acta1, Clec4e, Shisa3,
Bex1, Trip13, Lox, Prkn, Unc5a, Il33, Lcn2, Zdhhc2, Fgf6, Myo1c, Lrp8, Prune2, Pilra, Spp1, Gpx3, Cxcr2, Arl8a, Mid1, Slc2a1, Nudt11, Sema3b, Serpinb2, Selp, Fbln5, Syndig1,
Emb, Adamtsl3, Epsti1, Itga11, Clec5a, Fstl4, Cd24a, Sell, Slc16a3, Gnb3, Meox1, Mlh1, Nubp2, Ptgds, Esd, Cfp, Abca6, Igsf6, Itgam, Lgr6, Uck2, Tspyl5, Sorbs3, Snap91, C4a,
Paip1, Mmp3, Tnfsf18, MT2A
